Gene set: L-2167
Species: Homo sapiens
Database: Enrichr library LINCS L1000 Chem Pert Consensus Sigs
Set type: genes differentially expressed after treatment with a drug or compound
Resource: https://maayanlab.cloud/sigcom-lincs/#/Download

Up-regulated or higher (245):
BHMT, HSPA1A, NUDCD3, RBP1, RRP12, WFDC1, IGF1, PTPRN2, LEFTY1, CLCA1, GAPDH, CYP2C18, MN1, MCL1, OLFM1, COL4A6, DNAJC12, FXYD6, HELLS, MX1, LAMP5, ESRP1, NR2F6, BCHE, AREG,
POLE2, COLEC11, SLC27A2, ITM2A, FLRT2, CYP2A6, HAUS2, TMEM176B, PRR11, ANK2, AATF, ANKRD46, KPNA2, HPGD, NCALD, C6, GCH1, MGLL, CROT, ALDH1A2, CASP1, NOLC1, DLD, LSP1, SORBS3,
PELI1, PPP3R1, IGFBP4, ZDHHC6, KIAA0753, TPBG, PID1, ATP8B1, OLFML3, TUBB2A, SIGMAR1, LGALS3BP, NAV2, DLK1, LHFPL6, ABCC5, CA2, SPINK1, RASSF2, ABCB1, AEBP1, ADAMTSL3, TGFBR2, SFPQ, COL21A1,
OXTR, FABP5, CLIC4, MRPL15, AMMECR1, GFOD1, CEACAM1, GNAI1, ZFP36L1, AZIN1, CXCL14, SOBP, SRGN, HPRT1, MRPS11, SRPX, GRWD1, DAPK1, EREG, ARHGDIB, HBB, BST2, STK10, PIK3C2B, AK4,
ANO1, ID2, MPO, SPRR3, NGRN, SMAD1, TSPAN12, OGN, TMEM223, GALNT10, SERPINE2, CDC42, SPRR1B, ITPKB, CNPY3, TMEM176A, DCHS1, F2RL1, FABP4, ST3GAL6, XPO7, HMMR, ZNF721, FGF13, RHCG,
NID2, CARHSP1, RIMBP2, DCTPP1, THBD, CRYL1, LONP2, CTSC, BPHL, MRPS10, CDC20, DUSP7, IRF8, ISG15, CD14, CCNB1, S100A7, KRT1, SCG5, SPRR1A, ALDH8A1, C7, RPP40, JAG1, IFI27,
DNASE1L3, REEP5, CPT1A, DNAJA1, CD93, SMARCA1, LY6D, IFI6, LYN, S100A2, IL1RN, FGL2, PFKFB3, SLC1A4, DPYSL3, CKS2, KLF6, CXCL12, MAPK13, JMJD6, ZMYM2, DIRAS3, CTSS, CD34, PEG3,
GLDC, CISD1, PLSCR4, PSMG1, CD36, GSTA1, DYRK3, RGS5, POLR1C, TYRP1, FABP1, CALCA, FBXL12, CSF1R, HSPA12A, GPM6B, STAB1, HSPA2, TRIM22, PRDX2, MAB21L2, IL33, FRZB, LY86, NPY1R,
CHGB, MAFB, HAL, FCGBP, ANGPT2, RELN, PTCH1, CX3CR1, PUDP, TUBB2B, HIC2, JAM2, JUP, EIF5A, ARG1, FGFR1, PRKX, NPIPB3, EGR3, NPR1, UBE2G2, SESN1, UGT2B15, MAF, GUCY1A1,
KCTD12, JPT1, RBBP7, ZNF160, MARCKS, ASCL1, ADAP2, NOP16, SFRP1, RPS26, VCAM1, KIF14, MFAP3L, MATN2, EIF2S3, CYP3A5, ID3, SPRR2B, IGFBP5, UTP14A

Down-regulated or lower (249):
VLDLR, METTL17, KLHDC2, STK38L, CCNG2, ARHGAP44, PLK2, ASAP2, PRSS21, ARID4B, HPCAL1, CERS2, SLC6A8, VDAC1, SCGB1A1, MET, YBX3, IDO1, PIK3CB, POU2AF1, AKR1B1, CST1, GZMB, MT2A, POSTN,
TIMP3, SFTPA2, ZIC1, KDM3A, PHYH, MMP7, CD70, EIF1AY, CCN2, STK26, DKK1, COL6A1, GLUL, ACAD8, GPNMB, PIH1D1, PPL, COL6A2, SFTPD, STUB1, SYNGR3, KIF5B, ANOS1, KYNU, TUFT1,
FASTK, TNFRSF12A, JUND, TPD52L1, SLC34A2, HMGCS1, HAS1, SLC11A2, GAS1, ACD, WFDC2, ACADVL, LTF, PRF1, KDM5D, AZGP1, ACP2, ADAMTS1, CASP10, GSTM3, SLC4A4, GNAS, ARFGAP3, DEPP1, PLXNA3,
CLASRP, SCNN1A, KCNN4, RPS6KA2, CDK7, INHBA, IRS2, SLC5A6, CSGALNACT1, SC5D, SPOCK1, BASP1, CHPT1, CHKB, AGAP1, COBL, S100A8, SERPINF1, UCKL1, PTPRM, SCPEP1, IRAK3, CLCN4, ADAM9, LZTFL1,
RAB13, NNMT, SPOCK2, SPINT1, TMSB15A, MSLN, ABCC1, STAM, TGFA, DUSP4, SLC75A1, PCP4, SEC14L2, ACSS3, ALOX15B, VAMP1, ARID5B, GLRX, DHCR24, MDFIC, PREB, MS4A3, ANK3, DIPK1A, ATP1B1,
PILRB, G6PD, HK2, IL7R, CHEK1, SYNE2, SEL1L3, SEMA4A, EIF2AK1, OSBPL10, SLC2A5, ALDH1A1, ABHD4, ABCA2, SERTAD2, SH3BP4, INSIG2, CEMIP, ACTB, PMEPA1, APMAP, ACSL3, EDEM1, CDK5RAP3, COL6A3,
SRPRA, EXT1, CITED1, ORM1, CXCL13, DBI, NKX3-1, PAPSS1, GZMA, SERPINA1, ZBTB18, PLEKHB1, SFTPB, RND3, CHI3L1, RAB4A, SFTPC, GNA11, SLC1A3, PIEZO1, HACD1, CORO1B, PLPP2, MAMLD1, TMEM158,
LIN7A, SERPING1, DAD1, CAPG, CDK19, ATP6V0E2, GNLY, MYO6, TACSTD2, NCAPD3, NUPR1, IFT57, CEACAM6, NPC2, SCML1, PLAAT4, PLPP3, NEU1, RPS4Y1, LIMA1, TPSAB1, PPP2R5E, CYP1B1, SLC31A2, COL9A2,
SIDT2, PLAAT3, LIMCH1, APLP2, PAN2, GPRC5A, BCAT1, CA11, SLC25A36, DPM3, ADM, TPSB2, CCN1, CXCL9, VEGFA, IFITM3, WIPI2, PACSIN3, NCAPD2, RARRES1, SLC7A11, FNDC3B, ARHGEF3, BHLHE41, HERPUD1,
ALDH3A2, KRT23, LILRB4, AMOTL2, SELENBP1, ARL8B, DDX3Y, PRSS8, COPB2, CXADR, MAGEF1, PMP22, CCN5, TM4SF1, TARP, PGC, SLC6A14, KRT7, PHACTR2, SORBS2, NEFH, CLDN4, FASN, GSDME
